Organism: Homo sapiens
Source: Enrichr library RummaGEO DrugPerturbations 2025
Set type: genes differentially expressed after treatment with a drug or compound
Resource: https://rummageo.com/

Up-regulated or higher (38):
JMJD6, PIM3, DNM2, UBA52, AP1S1, RPL36, RPS10, RPL35, RPS15, PRAMEF1, ISCU, RNF25, RPS3, RPL8, ENDOG, H2BC11, RPS19, CNTROB, RPS19BP1, MAD2L1BP, RPLP2, H2BC9, HMG20B, SNUPN, CLTA,
ISYNA1, RPSA, AKIRIN2, NDUFAF8, CHERP, PCSK2, RPS27L, FXR2, HDGFL2, B3GAT1, ETF1, RPS5, ITM2C

Down-regulated or lower (9):
CHI3L2, CREBZF, DENND11, DKK2, GUCY2C, HSPG2, MAOA, OR11H2, ZKSCAN8

Gene set: GSE146687 2 V 4 ERIBULIN HUMAN
Study: GSE146687
